Set: Edoxaban (tosylate monohydrate)_HepG2/C3A
Species: Homo sapiens
Database: Harmonizome dataset Tahoe Therapeutics Tahoe 100M Perturbation Atlas
Description: Edoxaban (tosylate monohydrate) perturbation in HepG2/C3A cell line (Tahoe Therapeutics)
Set type: drug perturbation
Association: gene-drug perturbation associations by differential expression of gene following drug perturbation
Measurement: gene expression by RNA-seq

Increased expression (100):
- APOB (apolipoprotein B)
- C3 (complement C3)
- SERPINA3 (serpin family A member 3)
- FNDC3B (fibronectin type III domain containing 3B)
- PLCB1 (phospholipase C beta 1)
- SLC38A2 (solute carrier family 38 member 2)
- IGFBP1 (insulin like growth factor binding protein 1)
- ERRFI1 (ERBB receptor feedback inhibitor 1)
- DSPP (dentin sialophosphoprotein)
- LRMDA (leucine rich melanocyte differentiation associated)
- SERPINE1 (serpin family E member 1)
- SPTBN1 (spectrin beta, non-erythrocytic 1)
- ENO1 (enolase 1)
- DST (dystonin)
- VCL (vinculin)
- HIVEP2 (HIVEP zinc finger 2)
- DCBLD2 (discoidin, CUB and LCCL domain containing 2)
- GPAM (glycerol-3-phosphate acyltransferase, mitochondrial)
- ROBO1 (roundabout guidance receptor 1)
- AFDN (afadin, adherens junction formation factor)
- FMNL2 (formin like 2)
- MAP4K4 (mitogen-activated protein kinase kinase kinase kinase 4)
- IGF2BP2 (insulin like growth factor 2 mRNA binding protein 2)
- ITGB1 (integrin subunit beta 1)
- ARHGAP9 (Rho GTPase activating protein 9)
- MDM2 (MDM2 proto-oncogene)
- RALGAPA2 (Ral GTPase activating protein catalytic subunit alpha 2)
- PTBP3 (polypyrimidine tract binding protein 3)
- SESTD1 (SEC14 and spectrin domain containing 1)
- MYH9 (myosin heavy chain 9)
- DOCK4 (dedicator of cytokinesis 4)
- MAN1A1 (mannosidase alpha class 1A member 1)
- LRRTM4 (leucine rich repeat transmembrane neuronal 4)
- ITGA2 (integrin subunit alpha 2)
- SVIL (supervillin)
- ATXN1 (ataxin 1)
- ABCA1 (ATP binding cassette subfamily A member 1)
- NFAT5 (nuclear factor of activated T cells 5)
- AHR (aryl hydrocarbon receptor)
- PSME4 (proteasome activator subunit 4)
- SOX5 (SRY-box transcription factor 5)
- TNFAIP3 (TNF alpha induced protein 3)
- LCOR (ligand dependent nuclear receptor corepressor)
- SLC6A14 (solute carrier family 6 member 14)
- GMDS (GDP-mannose 4,6-dehydratase)
- SDC4 (syndecan 4)
- HNRNPA2B1 (heterogeneous nuclear ribonucleoprotein A2/B1)
- ZNF292 (zinc finger protein 292)
- NEDD4L (NEDD4 like E3 ubiquitin protein ligase)
- MED13L (mediator complex subunit 13L)
- PRRC2C (proline rich coiled-coil 2C)
- ATP1A4 (ATPase Na+/K+ transporting subunit alpha 4)
- ITGAV (integrin subunit alpha V)
- EPS8 (EGFR pathway substrate 8, signaling adaptor)
- HIF1A (hypoxia inducible factor 1 subunit alpha)
- DHRS2 (dehydrogenase/reductase 2)
- NRIP1 (nuclear receptor interacting protein 1)
- MYO1B (myosin IB)
- CRLS1 (cardiolipin synthase 1)
- MSI2 (musashi RNA binding protein 2)
- SPATS2L (spermatogenesis associated serine rich 2 like)
- INSIG2 (insulin induced gene 2)
- GBE1 (1,4-alpha-glucan branching enzyme 1)
- RB1CC1 (RB1 inducible coiled-coil 1)
- TOP1 (DNA topoisomerase I)
- MRTFA (myocardin related transcription factor A)
- SAMD4A (sterile alpha motif domain containing 4A)
- IMMP2L (inner mitochondrial membrane peptidase subunit 2)
- YAP1 (Yes1 associated transcriptional regulator)
- TF (transferrin)
- HNRNPA1 (heterogeneous nuclear ribonucleoprotein A1)
- ADAM9 (ADAM metallopeptidase domain 9)
- TMSB10 (thymosin beta 10)
- KDM6A (lysine demethylase 6A)
- KDM7A (lysine demethylase 7A)
- PRELID2 (PRELI domain containing 2)
- ANKRD12 (ankyrin repeat domain 12)
- DIP2B (DIP2 acetate--CoA ligase B (putative))
- CEMIP2 (cell migration inducing hyaluronidase 2)
- PTPRK (protein tyrosine phosphatase receptor type K)
- FNIP1 (folliculin interacting protein 1)
- ACTR2 (actin related protein 2)
- ZFAND3 (zinc finger AN1-type containing 3)
- LPP (LIM domain containing preferred translocation partner in lipoma)
- CCL20 (C-C motif chemokine ligand 20)
- PTPRM (protein tyrosine phosphatase receptor type M)
- JMJD1C (jumonji domain containing 1C)
- STAT1 (signal transducer and activator of transcription 1)
- NCKAP1 (NCK associated protein 1)
- EIF2AK2 (eukaryotic translation initiation factor 2 alpha kinase 2)
- USP47 (ubiquitin specific peptidase 47)
- ABTB3 (ankyrin repeat and BTB domain containing 3)
- HLF (HLF transcription factor, PAR bZIP family member)
- PUM2 (pumilio RNA binding family member 2)
- RPS12 (ribosomal protein S12)
- NKD1 (NKD inhibitor of Wnt signaling pathway 1)
- PLEKHA1 (pleckstrin homology domain containing A1)
- CDK19 (cyclin dependent kinase 19)
- SREK1 (splicing regulatory glutamic acid and lysine rich protein 1)
- SRRM1 (serine and arginine repetitive matrix 1)

Decreased expression (100):
- IGF2 (insulin like growth factor 2)
- GAPDH (glyceraldehyde-3-phosphate dehydrogenase)
- AKAP12 (A-kinase anchoring protein 12)
- SERPINA1 (serpin family A member 1)
- NDRG1 (N-myc downstream regulated 1)
- LOC112694756 (uncharaterized LOC112694756)
- CP (ceruloplasmin)
- FTL (ferritin light chain)
- RPLP1 (ribosomal protein lateral stalk subunit P1)
- TPT1 (tumor protein, translationally-controlled 1)
- PLOD2 (procollagen-lysine,2-oxoglutarate 5-dioxygenase 2)
- RPS8 (ribosomal protein S8)
- HSP90B1 (heat shock protein 90 beta family member 1)
- GK (glycerol kinase)
- GNAS (GNAS complex locus)
- RPLP0 (ribosomal protein lateral stalk subunit P0)
- RACK1 (receptor for activated C kinase 1)
- SCD (stearoyl-CoA desaturase)
- PTTG1IP (PTTG1 interacting protein)
- RPS6 (ribosomal protein S6)
- UGDH (UDP-glucose 6-dehydrogenase)
- RPL28 (ribosomal protein L28)
- EPAS1 (endothelial PAS domain protein 1)
- HSPA5 (heat shock protein family A (Hsp70) member 5)
- KDM3A (lysine demethylase 3A)
- WDR45B (WD repeat domain 45B)
- RPL34 (ribosomal protein L34)
- DLC1 (DLC1 Rho GTPase activating protein)
- RPL13A (ribosomal protein L13a)
- ERO1A (endoplasmic reticulum oxidoreductase 1 alpha)
- GDF15 (growth differentiation factor 15)
- ATP10A (ATPase phospholipid transporting 10A (putative))
- POLR2A (RNA polymerase II subunit A)
- NEDD9 (neural precursor cell expressed, developmentally down-regulated 9)
- RPL38 (ribosomal protein L38)
- IER3 (immediate early response 3)
- RPS5 (ribosomal protein S5)
- TMEM181 (transmembrane protein 181)
- RRBP1 (ribosome binding protein 1)
- APOA2 (apolipoprotein A2)
- RPL35A (ribosomal protein L35a)
- FLNB (filamin B)
- FOSB (FosB proto-oncogene, AP-1 transcription factor subunit)
- FTH1 (ferritin heavy chain 1)
- RPS29 (ribosomal protein S29)
- TIMP1 (TIMP metallopeptidase inhibitor 1)
- BMPR2 (bone morphogenetic protein receptor type 2)
- RPS14 (ribosomal protein S14)
- HLA-E (major histocompatibility complex, class I, E)
- PPARG (peroxisome proliferator activated receptor gamma)
- ANKRD1 (ankyrin repeat domain 1)
- APOA1 (apolipoprotein A1)
- GCC2 (GRIP and coiled-coil domain containing 2)
- KDM5B (lysine demethylase 5B)
- AHNAK (AHNAK nucleoprotein)
- LMAN1 (lectin, mannose binding 1)
- RPS19 (ribosomal protein S19)
- UBC (ubiquitin C)
- PDGFB (platelet derived growth factor subunit B)
- GPC3 (glypican 3)
- ARIH1 (ariadne RBR E3 ubiquitin protein ligase 1)
- GNB1 (G protein subunit beta 1)
- ANKHD1 (ankyrin repeat and KH domain containing 1)
- SPSB1 (splA/ryanodine receptor domain and SOCS box containing 1)
- SOS1 (SOS Ras/Rac guanine nucleotide exchange factor 1)
- LAMA4 (laminin subunit alpha 4)
- NPEPPS (aminopeptidase puromycin sensitive)
- INSR (insulin receptor)
- ADIPOR2 (adiponectin receptor 2)
- STK17A (serine/threonine kinase 17a)
- VDAC1 (voltage dependent anion channel 1)
- CDK13 (cyclin dependent kinase 13)
- APOE (apolipoprotein E)
- AMBP (alpha-1-microglobulin/bikunin precursor)
- SLC4A7 (solute carrier family 4 member 7)
- FCHSD2 (FCH and double SH3 domains 2)
- DUSP6 (dual specificity phosphatase 6)
- RAI14 (retinoic acid induced 14)
- ATF3 (activating transcription factor 3)
- RPS20 (ribosomal protein S20)
- EEF1G (eukaryotic translation elongation factor 1 gamma)
- PIBF1 (progesterone immunomodulatory binding factor 1)
- TTC3 (tetratricopeptide repeat domain 3)
- EHBP1 (EH domain binding protein 1)
- ZNF207 (zinc finger protein 207)
- ESF1 (ESF1 nucleolar pre-rRNA processing protein)
- RPS10 (ribosomal protein S10)
- TM4SF1 (transmembrane 4 L six family member 1)
- RPL31 (ribosomal protein L31)
- NUFIP2 (nuclear FMR1 interacting protein 2)
- CLIP2 (CAP-Gly domain containing linker protein 2)
- B2M (beta-2-microglobulin)
- EIF3A (eukaryotic translation initiation factor 3 subunit A)
- FOS (Fos proto-oncogene, AP-1 transcription factor subunit)
- GFPT1 (glutamine--fructose-6-phosphate transaminase 1)
- SREBF2 (sterol regulatory element binding transcription factor 2)
- IGFBP3 (insulin like growth factor binding protein 3)
- RPL39 (ribosomal protein L39)
- TAX1BP1 (Tax1 binding protein 1)
- ENSA (endosulfine alpha)
